Gene set: RUNX1 KO MOUSE GSE2592 CREEDSID GENE 973
Species: Mus musculus
Database: Enrichr library TF Perturbations Followed by Expression
Study: GSE2592
Set type: genes differentially expressed after knockdown, knockout, mutation or overexpression of the named gene
Resource: http://www.ncbi.nlm.nih.gov/geo/

Up-regulated or higher (278):
Pkm, Hnrnpa3, Smim15, Bccip, Rars1, Hnrnpa0, Pcnp, Luc7l3, Ywhaq, Ndufa1, Dnajc10, Cubn, Rpl5, Ndufs1, Dynll1, Sgk1, Hdac2, Prom1, Nedd4, Eif5a, Pomp, Gapdh, Pgrmc1, Capza1, G3bp2,
Vbp1, Sumo1, Abcg2, Ldhb, Thoc2, Anp32e, Cdk4, Ube2e1, Cfdp1, Uqcrb, Stmn1, Alb, Rpl22l1, Rpl4, Itm2a, Cks2, Dcaf13, Rdx, Miat, H3f3b, Ndufa9, Rpl31, Mettl9, Ssr3, Rars2,
Paics, Cacybp, Sumo2, Sar1b, Rpl10, Matr3, Tra2b, Hnrnpdl, Haus3, Magoh, Ap3s1, Fnbp1l, Cox6b1, Ranbp1, Tuba1a, Mak16, Nap1l4, Sinhcaf, Rpl38, Cse1l, Shcbp1, Sec11a, Tpt1, Rpl9, Cdc123,
Msantd4, Tceal9, Dcn, Hmgn1, Plrg1, Pdia6, Ska2, Ctsh, Gsta4, Ivns1abp, Rps6ka6, Lum, Rbp4, Eif3e, Postn, Prdx1, Arcn1, Sptssa, Ezh2, Sem1, Spcs2, Csde1, Cetn3, Abracl, Bnip3,
Taf13, Hnrnph1, Lage3, Fabp7, Hnrnpm, Dock11, Stag2, Apex1, Psma2, Fmnl2, Polr2g, Selenop, Cox7a2, Atp5f1c, Cnpy2, Hoxa1, Uba3, Arl6ip1, Trim33, Psmd14, Hnrnpa2b1, Hnrnph3, Myl6, Mir17hg, Rpl18a,
Idh1, Slc2a2, Nuf2, Xist, Gtf2b, Ppp1cc, Skp1, Ttr, Dync1i2, Rps23, Lsm3, Ccnb1, Oat, Coxfa4, Rplp1, Dstn, Gpbp1, Lin28a, Cd24a, Golga7, Tardbp, Snrpe, Rab1a, Calm2, Tmem165,
Bhlhb9, Ero1a, Eif4a2, Crabp2, Rab9, Xpo1, Gabarap, Prpf38a, Tspan6, Haus1, Fcf1, Spc25, Clk1, Nckap1, Psmc6, Bex3, Cops2, Vdac3, Armcx2, Zranb2, H3f3a, Cyb5a, Atp5pf, Nap1l1, Vps35,
Rpl23a, Mtx2, H2az1, Apoa1, Laptm4b, Lsm8, Cul4b, Tcp1, Emc2, Pmp22, Hmgb1, Morf4l2, Rps3, Srp9, Emb, Cnbp, Ppia, Laptm4a, Exosc9, Tbca, Armcx3, Spcs3, Gnai3, Rps2, Srsf7,
Cbx3, Atp5f1a, Rpl23, Eif1ax, Serp1, Dpy30, Pcna, Gdi2, Mrps18c, Mad2l1, Psma3, Pgk1, Fkbp3, Hmgb3, Rnf7, Dhx15, Pigp, Nrep, Nae1, Tdp2, Psma5, Rpl6, Bex4, Stx7, Mest,
Naca, Slc39a10, Snrpg, Cept1, Srsf5, Rps29, Rps4x, Kpna2, Pcbd1, Rbm3, Eef1a1, Casd1, Capza2, Tma7, Bzw1, Paip2, Npm1, Ppa1, Rps17, Ptma, Ddx3x, Tfg, Snhg8, Tdh, Dnajc8,
Dnajc7, Psma4, Tceal8, Pfn2, Cul1, Rpl7, Immp1l, Rpl15, Ctnnb1, Psmb7, Hnrnpc, Hsp90aa1, Nup37, Cdk1, Manf, Hat1, Dnaja1, Asf1a, Gcsh, Rps7, Rpl35a, Rpl34, Ndufv2, F2r, Chordc1,
Slc2a3, Rpl22, Dek

Down-regulated or lower (251):
Acadvl, Acp5, Acsl5, Actn4, Adgrf5, Adm, Ahsp, Alad, Alas2, Aldh9a1, Aldoa, Ampd2, Anp32b, Anxa5, Aprt, Arhgdia, Asns, Atad3a, Atp5f1d, Basp1, Bex1, Blvrb, Bptf, Brd4, C1qbp,
Ccne1, Cd9, Cdc34, Cdc6, Cdca8, Cdkn1c, Cdt1, Cfl1, Chd4, Col4a1, Col4a2, Cox4i1, Cox5b, Cox6a1, Cpsf1, Cpsf3, Creld2, Cs, Csf1r, Ctnnbl1, Ctsd, Ctss, Ctsz, Cyc1, Ddx39a,
Dap3, Dnmt1, Drosha, Dsp, Edf1, Eef1g, Eif1, Eif3c, Eif3d, Eif3f, Eif3g, Eif3i, Eif4b, Eif4g1, Ermap, Errfi1, Etfb, Fat1, Fau, Fbl, Fdx1, Fhip2b, Galk1, Gata1, Gjb3,
Gjb5, Glrx5, Gpx1, Grn, Gsn, Gstp1, Gtf2f1, Hars1, Hemgn, Hexa, Hk2, Hmbs, Hnrnpu, Hnrnpul1, Hsp90ab1, Hspb1, Hunk, Ier3, Igf2bp2, Impdh2, Ints5, Kdm1a, Kdm6b, Klf1, Krt18,
Krt19, Krt7, Krt8, Lamp1, Larp1, Larp4b, Ldha, Ldoc1, Lgals1, Lgals3, Lig1, Lonp1, Lrrc47, Lsm4, Lyar, Macroh2a1, Mageb16, Mars1, Mcm5, Mdh2, Mogs, Mpo, Mrpl2, MT2A, Psap,
Mthfd2, Myadm, Mybbp1a, Myh7, Myo18a, Nars1, Naxe, Ndufa13, Ndufb10, Ndufb7, Ndufs2, Ndufs7, Ndufv1, Noct, Nolc1, Nop53, Nop56, NR1I4, Nudc, Nudt4, Odc1, Pabpc1, Pabpc4, Pabpn1, Pacsin2,
Pcbp1, Pdap1, Pdcd11, Pf4, Pfdn6, Pfn1, Pgam1, Pgd, Phb2, Phf10, Phlda2, Piezo1, Pigq, Plac1, Plac8, Plet1, Plin2, Pom121, Ppan, Ppm1g, Ppp1ca, Pprc1, Procr, Prpf6, Prr13,
Psmb5, Psmd3, Ptgr1, Pycr2, Rexo2, Rhd, Rpia, Rpl11, Rpl13, Rpl13a, Rpl14, Rpl18, Rpl19, Rpl28, Rpl36, Rpl37a, Rpl8, Rplp2, Rps10, Rps11, Rps15, Rps19, RPS4XP3, Rrs1, Samm50,
Sap30l, Sars1, Scarb1, Septin9, Serpine2, Sf3a2, Sfmbt2, Sin3b, Slc25a37, Slc2a1, Slc39a7, Slc4a1, Smarca4, Smdt1, Snrpd2, Snx17, Acat2, Srm, Srrm2, Srrt, Srsf4, Srsf9, Ssrp1, Sulf2, Taldo1,
Tbrg1, Tfap2c, Tfpi, Tgm2, Timm13, Tkt, Tmem14c, Tmem234, Tmsb10, Tpi1, Tpm2, Trappc10, Trim10, Trim25, Tuba4a, Ubac1, Ubc, Ube2v1, Ubtf, Ubxn1, Urod, Usp10, Vamp8, Vasp, Ybx3,
Zc3h18
